Set: BRD-A24054354_-666_SW620_6.0_h_10.0_um
Species: Homo sapiens
Database: Harmonizome dataset LINCS L1000 CMAP Signatures of Differentially Expressed Genes for Small Molecules
Set type: small molecule perturbation
Association: gene-small molecule associations by differential expression of gene following small molecule perturbation
Measurement: gene expression by L1000 assay

Increased expression (86):
- 1060P11.3
- ABCC1 (ATP binding cassette subfamily C member 1 (ABCC1 blood group))
- ADM (adrenomedullin)
- AREG (amphiregulin)
- ARHGEF2 (Rho/Rac guanine nucleotide exchange factor 2)
- ASNS (asparagine synthetase (glutamine-hydrolyzing))
- ATF3 (activating transcription factor 3)
- ATF4 (activating transcription factor 4)
- AZU1 (azurocidin 1)
- BHLHE40 (basic helix-loop-helix family member e40)
- BTG2 (BTG anti-proliferation factor 2)
- CALR (calreticulin)
- CCN1 (cellular communication network factor 1)
- CCNL1 (cyclin L1)
- CD55 (CD55 molecule (Cromer blood group))
- CD69 (CD69 molecule)
- CHAC1 (ChaC glutathione specific gamma-glutamylcyclotransferase 1)
- CHI3L1 (chitinase 3 like 1)
- CTSE (cathepsin E)
- DDIT3 (DNA damage inducible transcript 3)
- DDIT4 (DNA damage inducible transcript 4)
- DEPP1 (DEPP autophagy regulator 1)
- DHRS2 (dehydrogenase/reductase 2)
- DUSP1 (dual specificity phosphatase 1)
- DUSP5 (dual specificity phosphatase 5)
- DUSP6 (dual specificity phosphatase 6)
- EDN1 (endothelin 1)
- EGR1 (early growth response 1)
- EGR3 (early growth response 3)
- EIF1 (eukaryotic translation initiation factor 1)
- ELANE (elastase, neutrophil expressed)
- EREG (epiregulin)
- ESR1 (estrogen receptor 1)
- FOS (Fos proto-oncogene, AP-1 transcription factor subunit)
- FOSB (FosB proto-oncogene, AP-1 transcription factor subunit)
- FOSL1 (FOS like 1, AP-1 transcription factor subunit)
- GADD45A (growth arrest and DNA damage inducible alpha)
- GADD45B (growth arrest and DNA damage inducible beta)
- H1-0 (H1.0 linker histone)
- HBEGF (heparin binding EGF like growth factor)
- HERPUD1 (homocysteine inducible ER protein with ubiquitin like domain 1)
- HMOX1 (heme oxygenase 1)
- IER2 (immediate early response 2)
- IER3 (immediate early response 3)
- IER5 (immediate early response 5)
- IFRD1 (interferon related developmental regulator 1)
- IGFBP5 (insulin like growth factor binding protein 5)
- JUN (Jun proto-oncogene, AP-1 transcription factor subunit)
- JUNB (JunB proto-oncogene, AP-1 transcription factor subunit)
- KDM3A (lysine demethylase 3A)
- KLF6 (KLF transcription factor 6)
- KLF9 (KLF transcription factor 9)
- LAMA3 (laminin subunit alpha 3)
- LDLR (low density lipoprotein receptor)
- MAFF (MAF bZIP transcription factor F)
- MCL1 (MCL1 apoptosis regulator, BCL2 family member)
- NEAT1 (nuclear paraspeckle assembly transcript 1)
- OLFML2A (olfactomedin like 2A)
- PER1 (period circadian regulator 1)
- PHLDA1 (pleckstrin homology like domain family A member 1)
- PLAU (plasminogen activator, urokinase)
- PMAIP1 (phorbol-12-myristate-13-acetate-induced protein 1)
- PPP1R15A (protein phosphatase 1 regulatory subunit 15A)
- PRTN3 (proteinase 3)
- RGCC (regulator of cell cycle)
- RGS1 (regulator of G protein signaling 1)
- RHOB (ras homolog family member B)
- RUNX1T1 (RUNX1 partner transcriptional co-repressor 1)
- SCGB1D2 (secretoglobin family 1D member 2)
- SERPINB1 (serpin family B member 1)
- SHB (SH2 domain containing adaptor protein B)
- SIK1 (salt inducible kinase 1)
- SLC2A3 (solute carrier family 2 member 3)
- SRRM2 (serine/arginine repetitive matrix 2)
- STC2 (stanniocalcin 2)
- TFF3 (trefoil factor 3)
- TFRC (transferrin receptor)
- TGIF1 (TGFB induced factor homeobox 1)
- TIPARP (TCDD inducible poly(ADP-ribose) polymerase)
- TUBB2A (tubulin beta 2A class IIa)
- TXNIP (thioredoxin interacting protein)
- VEGFA (vascular endothelial growth factor A)
- WARS1 (tryptophanyl-tRNA synthetase 1)
- XBP1 (X-box binding protein 1)
- ZFP36 (ZFP36 zinc finger CCCH-type)
- ZFP36L1 (ZFP36 like 1 zinc finger CCCH-type)

Decreased expression (67):
- ADH1B (alcohol dehydrogenase 1B (class I), beta polypeptide)
- ADI1 (acireductone dioxygenase 1)
- ARL6IP5 (ARF like GTPase 6 interacting protein 5)
- ATMIN (ATM interactor)
- ATP6V0E2 (ATPase H+ transporting V0 subunit e2)
- C3 (complement C3)
- CCL19 (C-C motif chemokine ligand 19)
- CCNB2 (cyclin B2)
- CCNF (cyclin F)
- CDK4 (cyclin dependent kinase 4)
- CENPA (centromere protein A)
- CFH (complement factor H)
- CTSC (cathepsin C)
- CXCL14 (C-X-C motif chemokine ligand 14)
- DKK1 (dickkopf Wnt signaling pathway inhibitor 1)
- DLD (dihydrolipoamide dehydrogenase)
- DLGAP5 (DLG associated protein 5)
- EBNA1BP2 (EBNA1 binding protein 2)
- EFEMP1 (EGF-like fibulin extracellular matrix protein 1)
- FOLR1 (folate receptor alpha)
- HMGA2 (high mobility group AT-hook 2)
- HOXC6 (homeobox C6)
- IGFBP7 (insulin like growth factor binding protein 7)
- KCNJ16 (potassium inwardly rectifying channel subfamily J member 16)
- KIF14 (kinesin family member 14)
- KIF20A (kinesin family member 20A)
- LAMB1 (laminin subunit beta 1)
- LAMP5 (lysosome associated membrane protein 5)
- LAPTM4B (lysosomal protein transmembrane 4 beta)
- LXN (latexin)
- LY75 (lymphocyte antigen 75)
- MARCKS (myristoylated alanine rich protein kinase C substrate)
- MARCKSL1 (MARCKS like 1)
- MYCBP (MYC binding protein)
- MYH11 (myosin heavy chain 11)
- NEFH (neurofilament heavy chain)
- NME4 (NME/NM23 nucleoside diphosphate kinase 4)
- NT5DC2 (5'-nucleotidase domain containing 2)
- PAM (peptidylglycine alpha-amidating monooxygenase)
- PCP4 (Purkinje cell protein 4)
- PLA2G2A (phospholipase A2 group IIA)
- PLK1 (polo like kinase 1)
- PLTP (phospholipid transfer protein)
- PNMA8A (PNMA family member 8A)
- PPP1R1A (protein phosphatase 1 regulatory inhibitor subunit 1A)
- PRKAR2B (protein kinase cAMP-dependent type II regulatory subunit beta)
- PROM1 (prominin 1)
- PRPF4 (pre-mRNA splicing tri-snRNP complex factor PRPF4)
- RARRES1 (retinoic acid receptor responder 1)
- RBM47 (RNA binding motif protein 47)
- S100A13 (S100 calcium binding protein A13)
- SLC15A2 (solute carrier family 15 member 2)
- SLC39A6 (solute carrier family 39 member 6)
- SORBS3 (sorbin and SH3 domain containing 3)
- STOM (stomatin)
- TFPI2 (tissue factor pathway inhibitor 2)
- TGFBR2 (transforming growth factor beta receptor 2)
- TMX4 (thioredoxin related transmembrane protein 4)
- TOP2A (DNA topoisomerase II alpha)
- TSPAN13 (tetraspanin 13)
- TWF1 (twinfilin actin binding protein 1)
- TXNDC9 (thioredoxin domain containing 9)
- UBL3 (ubiquitin like 3)
- UCHL1 (ubiquitin C-terminal hydrolase L1)
- UNC119B (unc-119 lipid binding chaperone B)
- WFDC2 (WAP four-disulfide core domain 2)
- ZNF318 (zinc finger protein 318)
